# BA-39-LQ60_10uM

Organism: Homo sapiens
Source: Harmonizome dataset NIBR DRUG-seq U2OS MoA Box Gene Expression Profiles
Set type: drug perturbation
Association: gene-drug perturbation associations by differential expression of gene following drug perturbation
Measurement: gene expression by RNA-seq

Dose=10uM, 3,3'-(Phenylmethylene)bis(4-hydroxy-2H-1-benzopyran-2-one) (Novartis, 54680452)

Increased expression (16):
MYL6, RPS3, RPL11, RPL34, APRT, IFI27L2, KRT18, TIMM8B, RPS16, COX7C, VRK1, RPL30, C12orf57, PPDPF, RPL5, EEF1D

Decreased expression (27):
MROH6, SNAPC1, SEMA7A, POLR2A, LGALS3BP, FKBP4, NUTF2, MRM1, TAGLN2, AURKAIP1, PLXND1, SENP1, ETNK2, RHOC, LRR1, DRAP1, MAPK8IP1, CAVIN1, RGMB, BAIAP2, HSP90AA1, TCOF1, MT1E, CCNI, EPHB4,
HSPB8, MCAM

Link: https://pubchem.ncbi.nlm.nih.gov/compound/54680452
